Organism: Homo sapiens
Source: Harmonizome dataset LINCS L1000 CMAP Signatures of Differentially Expressed Genes for Small Molecules
Set type: small molecule perturbation
Association: gene-small molecule associations by differential expression of gene following small molecule perturbation
Measurement: gene expression by L1000 assay

Increased expression (98):
1060P11.3, ACBD3, ADGRE5, AMIGO2, AREG, ARHGAP5, ARHGEF2, ASS1, ATF3, BEX4, BTG1, BTG2, CADM1, CAMK2N1, CCN1, CCN2, CCNA1, CD55, CDIPT, CDKN1A, CEMIP, CMAHP, COL11A1, COL1A1, COMP,
CYFIP2, DDB2, DEPTOR, DGKA, DPP4, DUSP10, EAPP, EGR1, FAS, FDXR, FHL2, FOSB, GADD45A, GDF15, GLS, GREM1, GSE1, H2AC6, H2BC12, H2BC12L, IGF1R, INHBA, IRS2, ISG15, KDELR2,
KDM5B, LAMB3, MAN1A1, MFAP5, MICAL2, MOAP1, MVP, NGRN, NPDC1, NR4A2, NUPR1, PDGFA, PHLDA2, PIGP, PSMA6, PTP4A1, RALGAPA1, RAP1GAP2, RELB, RNF128, RPS27L, RRAGD, SCAND1, SESN1, SLC19A2,
SLC20A1, SNHG32, SOCS2, SRP54, STAT1, STK26, TAF1D, TGIF1, THBS2, TIMM9, TM7SF2, TMT1A, TNFRSF10B, TRIM22, TUFT1, TXNIP, WARS1, XBP1, XIST, YBX3, YTHDF1, ZBTB18, ZMAT3

Decreased expression (70):
PDGFRA ENPP2 PODXL SPARCL1 PI3 CDC42 PPID JADE2 CA12 PCOLCE2 PEG10 CRABP1 PBX1 BAD SPINK5 ADISSP RBP1 CSTA BIRC5 ACAT2 S100A7 SEL1L3 GATM FSTL1 FEN1
ANXA2 TNPO1 HSPA8 COL3A1 S100A9 RGL1 LMNB1 DNM1 EPHA3 PLBD1 MEX3D DEFB1 TFDP1 ATAD2 POLE2 AKR1C3 GRWD1 IL1R2 FGFR1 CXCL6 AKR1B10 ID3 OIP5 SLPI MATN2
TUBB2A ALDOC ZIC1 CCNF DDX3Y CCNA2 MYBL2 ALDH1A1 CALR FRZB AKR1C1 IGFBP7 KCTD12 IMPA2 LTF JMJD6 KIF20A TCTN1 PRKAR2B TACC1

Set: BRD-K42436189_AZ20_A375_24_h_3.33_um
